Organism: Homo sapiens
Source: Enrichr library HDSigDB Human 2021
Set type: gene signatures collected for Huntington's disease research
Resource: https://www.hdinhd.org/

Genes (14):
EGFEM1P, ABCA8, ESM1, RGS1, GABRQ, CTSV, CTSL, SULF1, ITGA2, ADGRG2, CHRNB3, ALDH1A2, RASL12, SKAP1

Gene set: Markers Of Parahippocampal Gyrus, Lateral Bank Of Gyrus In Parahippocampal Gyrus PMID22996553
Study: PMID:22996553
